Organism: Homo sapiens
Source: Enrichr library Table Mining of CRISPR Studies
Set type: hits from tables of published CRISPR screens

Genes (11):
- ADAMTS1 (ADAM metallopeptidase with thrombospondin type 1 motif 1)
- ADAMTS5 (ADAM metallopeptidase with thrombospondin type 1 motif 5)
- AGRN (agrin)
- EGFLAM (EGF like, fibronectin type III and laminin G domains)
- GAS6 (growth arrest specific 6)
- ISLR (immunoglobulin superfamily containing leucine rich repeat)
- LAMA3 (laminin subunit alpha 3)
- LAMB2 (laminin subunit beta 2)
- LRRC32 (leucine rich repeat containing 32)
- SCUBE3 (signal peptide, CUB domain and EGF like domain containing 3)
- VASN (vasorin)

Gene set: Panther ecm classified algorithm mean, PMC6747490 (Table2)
Study: PMC6747490
